# BC-43-JW95_1uM

Organism: Homo sapiens
Source: Harmonizome dataset NIBR DRUG-seq U2OS MoA Box Gene Expression Profiles
Set type: drug perturbation
Association: gene-drug perturbation associations by differential expression of gene following drug perturbation
Measurement: gene expression by RNA-seq

Dose=1uM, Phenylalanine (Novartis, 6140)

Increased expression (23):
- GAPDH (glyceraldehyde-3-phosphate dehydrogenase)
- PFN1 (profilin 1)
- RHOG (ras homolog family member G)
- TUBB (tubulin beta class I)
- PPDPF (pancreatic progenitor cell differentiation and proliferation factor)
- GRINA (glutamate ionotropic receptor NMDA type subunit associated protein 1)
- COPZ1 (coat protein complex I subunit zeta 1)
- ADRM1 (ADRM1 26S proteasome ubiquitin receptor)
- CDC20 (cell division cycle 20)
- PEF1 (penta-EF-hand domain containing 1)
- TRIM56 (tripartite motif containing 56)
- TYK2 (tyrosine kinase 2)
- MTA3 (metastasis associated 1 family member 3)
- PKIG (cAMP-dependent protein kinase inhibitor gamma)
- PTPRA (protein tyrosine phosphatase receptor type A)
- TINAGL1 (tubulointerstitial nephritis antigen like 1)
- SNRPB (small nuclear ribonucleoprotein polypeptides B and B1)
- LMNA (lamin A/C)
- NSMCE1 (NSE1 component of SMC5/6 complex)
- MAPK12 (mitogen-activated protein kinase 12)
- PELP1 (proline, glutamate and leucine rich protein 1)
- APLF (aprataxin and PNKP like factor)
- CLPP (caseinolytic mitochondrial matrix peptidase proteolytic subunit)

Decreased expression (76):
RPS17, RPS12, SAC3D1, GSDME, FAM120A, JPT1, FBH1, RPL13A, RPL11, RBM23, PLPP4, ORMDL2, RPL32, TGFBI, NPEPPS, RPSA, COA3, IRF2BP2, PRAME, SPNS1, OSTC, ARMC10, TOMM7, RPL37, AXIN1,
RNASE7, ATF7IP, TRMT61A, MED12, LRP6, TGFB1, ARHGEF10, ATP6AP1, RPL4, BTN3A3, EIF3F, FBXL16, GNAS, TACR1, LPIN2, NMU, CDC45, VPS26B, COPRS, LRRC23, HOXA11, TIAM1, ACTG1, TTLL4, ANXA4,
LZIC, SMAD3, TRIM37, CHKB, COMMD6, WSB2, CDKN2D, EEPD1, EEF1D, ANAPC11, MRPL43, SELENOH, DERPC, KDM5B, RPL27A, COPZ2, TIMM17A, RAB4B, DUSP11, RPL12, FAM171A2, HDGFL3, MRPL13, STMN1, NFKBIA,
OSBPL2

Link: https://pubchem.ncbi.nlm.nih.gov/compound/6140
